Organism: Homo sapiens
Source: Harmonizome dataset LINCS L1000 CMAP Signatures of Differentially Expressed Genes for Small Molecules
Set type: small molecule perturbation
Association: gene-small molecule associations by differential expression of gene following small molecule perturbation
Measurement: gene expression by L1000 assay

Increased expression (85):
- 1060P11.3
- ADAM10 (ADAM metallopeptidase domain 10)
- ADGRE5 (adhesion G protein-coupled receptor E5)
- AKAP12 (A-kinase anchoring protein 12)
- ALDH1A3 (aldehyde dehydrogenase 1 family member A3)
- AREG (amphiregulin)
- ATF3 (activating transcription factor 3)
- C3 (complement C3)
- CA11 (carbonic anhydrase 11 (inactive))
- CDC42EP3 (CDC42 effector protein 3)
- CEACAM6 (CEA cell adhesion molecule 6)
- CFB (complement factor B)
- CHI3L1 (chitinase 3 like 1)
- CHRDL1 (chordin like 1)
- CLDN3 (claudin 3)
- COL1A1 (collagen type I alpha 1 chain)
- COL1A2 (collagen type I alpha 2 chain)
- COLEC12 (collectin subfamily member 12)
- DDR2 (discoidin domain receptor tyrosine kinase 2)
- DDX17 (DEAD-box helicase 17)
- DHRS3 (dehydrogenase/reductase 3)
- DPYSL3 (dihydropyrimidinase like 3)
- ELF3 (E74 like ETS transcription factor 3)
- ELOVL5 (ELOVL fatty acid elongase 5)
- EMP1 (epithelial membrane protein 1)
- ENPP1 (ectonucleotide pyrophosphatase/phosphodiesterase 1)
- EPB41L2 (erythrocyte membrane protein band 4.1 like 2)
- EPS8 (EGFR pathway substrate 8, signaling adaptor)
- FAM13A (family with sequence similarity 13 member A)
- FOXO4 (forkhead box O4)
- FXYD5 (FXYD domain containing ion transport regulator 5)
- GLRX (glutaredoxin)
- GSDMB (gasdermin B)
- H1-2 (H1.2 linker histone, cluster member)
- H2BC12 (H2B clustered histone 12)
- H2BC12L (H2B clustered histone 12 like)
- HSD17B6 (hydroxysteroid 17-beta dehydrogenase 6)
- IER3 (immediate early response 3)
- IGF1 (insulin like growth factor 1)
- ITGA6 (integrin subunit alpha 6)
- KRT18 (keratin 18)
- KRT19 (keratin 19)
- LEF1 (lymphoid enhancer binding factor 1)
- LGALS3BP (galectin 3 binding protein)
- LMO3 (LIM domain only 3)
- LOXL2 (lysyl oxidase like 2)
- LXN (latexin)
- MLPH (melanophilin)
- MSN (moesin)
- MUC1 (mucin 1, cell surface associated)
- NEAT1 (nuclear paraspeckle assembly transcript 1)
- NELL2 (neural EGFL like 2)
- NTS (neurotensin)
- PBX1 (PBX homeobox 1)
- PCP4 (Purkinje cell protein 4)
- PDE8B (phosphodiesterase 8B)
- PLA2G2A (phospholipase A2 group IIA)
- PON2 (paraoxonase 2)
- PRKACB (protein kinase cAMP-activated catalytic subunit beta)
- PRKAR2B (protein kinase cAMP-dependent type II regulatory subunit beta)
- PRKD1 (protein kinase D1)
- QPCT (glutaminyl-peptide cyclotransferase)
- RBP4 (retinol binding protein 4)
- RGCC (regulator of cell cycle)
- RGS10 (regulator of G protein signaling 10)
- RGS2 (regulator of G protein signaling 2)
- SAT1 (spermidine/spermine N1-acetyltransferase 1)
- SCD (stearoyl-CoA desaturase)
- SELENBP1 (selenium binding protein 1)
- SORL1 (sortilin related receptor 1)
- SOX4 (SRY-box transcription factor 4)
- SPON1 (spondin 1)
- STEAP1 (STEAP family member 1)
- SYT1 (synaptotagmin 1)
- TFF3 (trefoil factor 3)
- TMEM158 (transmembrane protein 158)
- TPD52L1 (TPD52 like 1)
- TRIM2 (tripartite motif containing 2)
- TSC22D1 (TSC22 domain family member 1)
- UCHL1 (ubiquitin C-terminal hydrolase L1)
- UCP2 (uncoupling protein 2)
- VCAN (versican)
- VIM (vimentin)
- VTCN1 (V-set domain containing T cell activation inhibitor 1)
- WNT5A (Wnt family member 5A)

Decreased expression (34):
JAG1, SPINK2, DUSP7, FABP5, POLR1D, IL18, NOP16, TOR1A, CLTB, CSTA, LY6D, GATA2, CST3, GATM, STAR, PHYH, CDC25A, DKK1, EXOSC4, KLF4, KRT6A, UTP18, SFN, KRT14, TBX2,
RXRA, TLCD3A, GATA3, SPRR1B, COL6A1, HSPA1A, PPIF, ENOPH1, JADE2

Gene set: BRD-K77908580_-666_MCF7_6.0_h_10.0_um
